Set: BRD-K02749944
Species: Homo sapiens
Database: Harmonizome dataset LINCS L1000 CMAP Chemical Perturbation Consensus Signatures
Set type: small molecule perturbation
Association: gene-small molecule associations by differential expression of gene following small molecule perturbation
Measurement: gene expression by L1000 assay

Increased expression (67):
- RPS4Y1 (ribosomal protein S4 Y-linked 1)
- NGRN (neugrin, neurite outgrowth associated)
- CHMP4A (charged multivesicular body protein 4A)
- GGTLC2 (gamma-glutamyltransferase light chain 2)
- PLPP1 (phospholipid phosphatase 1)
- PLCB3 (phospholipase C beta 3)
- STXBP6 (syntaxin binding protein 6)
- ENOSF1 (enolase superfamily member 1)
- PDZK1 (PDZ domain containing 1)
- MDM2 (MDM2 proto-oncogene)
- LPP (LIM domain containing preferred translocation partner in lipoma)
- PRC1 (protein regulator of cytokinesis 1)
- FAM149A (family with sequence similarity 149 member A)
- BCL2L14 (BCL2 like 14)
- PARVA (parvin alpha)
- COL4A5 (collagen type IV alpha 5 chain)
- HOXB5 (homeobox B5)
- PDHX (pyruvate dehydrogenase complex component X)
- COL4A6 (collagen type IV alpha 6 chain)
- KL (klotho)
- TNS1 (tensin 1)
- FZD5 (frizzled class receptor 5)
- SORBS1 (sorbin and SH3 domain containing 1)
- GAL3ST1 (galactose-3-O-sulfotransferase 1)
- URGCP (upregulator of cell proliferation)
- TNFRSF14 (TNF receptor superfamily member 14)
- HOXB6 (homeobox B6)
- P2RY14 (purinergic receptor P2Y14)
- PLA1A (phospholipase A1 member A)
- CTSV (cathepsin V)
- CRTC3 (CREB regulated transcription coactivator 3)
- SF3B4 (splicing factor 3b subunit 4)
- MFSD12 (major facilitator superfamily domain containing 12)
- NOS2 (nitric oxide synthase 2)
- SLC45A2 (solute carrier family 45 member 2)
- KCNAB1 (potassium voltage-gated channel subfamily A regulatory beta subunit 1)
- TCL6 (T cell leukemia/lymphoma 6)
- SMTN (smoothelin)
- PNMA1 (PNMA family member 1)
- A2M (alpha-2-macroglobulin)
- CHST8 (carbohydrate sulfotransferase 8)
- CRYBB2 (crystallin beta B2)
- FBXO22 (F-box protein 22)
- APOM (apolipoprotein M)
- HNRNPUL2 (heterogeneous nuclear ribonucleoprotein U like 2)
- SLC7A9 (solute carrier family 7 member 9)
- PLEKHA5 (pleckstrin homology domain containing A5)
- MSC (musculin)
- AOC3 (amine oxidase copper containing 3)
- SPR (sepiapterin reductase)
- BRD7P3 (bromodomain containing 7 pseudogene 3)
- KCTD14 (potassium channel tetramerization domain containing 14)
- EFCAB6 (EF-hand calcium binding domain 6)
- ALPG (alkaline phosphatase, germ cell)
- AGPAT4 (1-acylglycerol-3-phosphate O-acyltransferase 4)
- TRAF6 (TNF receptor associated factor 6)
- GNAI1 (G protein subunit alpha i1)
- CDIP1 (cell death inducing p53 target 1)
- CD40 (CD40 molecule)
- PTP4A3 (protein tyrosine phosphatase 4A3)
- HEXA (hexosaminidase subunit alpha)
- KLF8 (KLF transcription factor 8)
- CSNK2A1 (casein kinase 2 alpha 1)
- PRUNE2 (prune homolog 2 with BCH domain)
- HSD17B4 (hydroxysteroid 17-beta dehydrogenase 4)
- EIF1AY (eukaryotic translation initiation factor 1A Y-linked)
- PFKL (phosphofructokinase, liver type)

Decreased expression (72):
MAPKAPK3, ATMIN, TOPBP1, STAT5B, METRN, ZNF23, SRR, DLK1, COX4I1, NXPE3, CRB1, TCF7L2, MED31, ALDOA, MEAK7, CTNND1, ZDHHC7, MAST2, MYOZ3, SMPDL3A, XIC, HTR1B, ARHGEF38, GS1-600G8.3, DCX,
MPHOSPH6, CEMIP, NR2E1, BAALC, ASTE1, EPHA3, C1orf105, RPS25, EVI5, KISS1, RPH3AL, MLYCD, MRPL36, NKX2-1, CYP19A1, VPS9D1, MAPKAPK5, CRK, RGS13, PDE1C, RPS7, MAB21L1, THAP10, KCNS3, SHQ1,
LRRC20, TRPV1, HSPA8, DNAJC12, KLF12, TAAR3P, BLK, CD244, ALDH3B1, GPRC5A, RGS16, KCNK2, PNMT, STON1, MED13L, GRIK2, PSG1, GINS2, SHOX, SIX1, TAF4, ASB8
